Organism: Homo sapiens
Source: CM4AI KOLF21J CRISPRi Gene Perturbation Atlas, Harmonizome

Up-regulated genes (224):
ABCG4, ABCG8, ABHD15, ACKR3, ACP4, ACTG2, ADGRF5, ADRA1B, AKR7A3, AMH, ANKFN1, AP5B1, APIP, ARHGAP30, ASB15, ASIC3, AVPR1B, B3GALT2, BBS12, BCL11B, BMPR1A, BST1, BUB1, C1QTNF8, C21orf140,
C3AR1, C8orf74, CACNG1, CAMK2B, CCDC190, CCNP, CD177, CD22, CD226, CD248, CD70, CD86, CDK11A, CFAP184, CFB, CFP, CHADL, CHD4, CHI3L2, CHST5, CIROZ, CLEC14A, CLUL1, CNNM4, CNTF,
CTAGE6, CXCL1, CXCL13, CXCR5, CYP26B1, CYP27B1, DAW1, DDX31, DPEP2NB, DPYSL2, DRP2, DSG1, EPHA5, EXOC3L1, EXTL1, FAM110D, FAM186A, FAM216B, FCER1G, FGD2, FLOT1, FNDC1, GARIN1A, GBA3, GCC1,
GGACT, GLIS1, GPAT2, GPR78, GSC2, GYS2, HAL, HAUS1, HCLS1, HMGB3, HRG, HSD3B2, HSPH1, ICAM5, IGFL3, IGSF22, IMPG1, IQCN, ITGB2, ITM2A, KCNC2, KCNE4, KCNS1, KHDC3L, KIAA2012,
KYAT3, LAMC3, LDB2, LGALS12, LGALS4, LILRB3, LMAN1L, LMOD2, LRRC56, LRRC70, LRRC72, LRRC8E, LRRK2, LY6G5C, LY6H, MAP1LC3C, MCM2, MEIG1, MEIOSIN, MGAM2, MIPOL1, MLANA, MPP4, MROH5, MSR1,
MT1M, MUSK, MYLK, MYO1A, NDP, NKPD1, NMUR1, NOX1, NPIPB8, NR4A3, NRGN, NRSN1, NSUN2, NT5C1A, OAS3, OLIG1, OLIG2, OR14A16, OR14A2, OR1C1, OR56A4, OSTN, PAX5, PCDHB6, PCSK1,
PDE11A, PDILT, PDK4, PEBP4, PELI1, PFN4, PKHD1L1, PLA2G5, PLIN1, PLTP, PNMA6F, POC1B-DUSP6, POM121L2, PRG2, PRSS22, PTGES3L, PTGS1, RAD51AP2, RAET1G, RGCC, RGPD4, RGS8, RHAG, RIBC1, RIN1,
RNF150, ROBO4, ROS1, RUNX3, SERPINB2, SERPIND1, SHOX2, SIGLEC5, SLC13A5, SLC35B2, SLC46A1, SLC4A1, SPAG8, SPDYE9, STK24, STYXL2, TAS1R1, TAS2R46, TDRD9, TECTA, TEKTIP1, TEX101, TLK2, TMC8, TMEM132C,
TMEM229A, TMEM233, TNN, TOGARAM2, TRIM7, TRPM1, TRPM5, TSKS, UBAC2, UBE2I, UGT1A1, UNC13B, USH1G, VIT, VWA7, WFDC6, XIRP1, ZAN, ZFX, ZMYND10, ZNF541, ZNF703, ZNF835, ZNF98

Silenced gene: ACP5
